Gene set: GPR12
Species: Homo sapiens
Database: Harmonizome dataset LINCS L1000 CMAP CRISPR Knockout Consensus Signatures
Description: G protein-coupled receptor 12.  (NCBI Entrez Gene Database, 2835)
Link: https://ncbi.nlm.nih.gov/gene/2835
Set type: gene perturbation
Association: gene-gene associations by differential expression of gene A following perturbation of gene B
Measurement: gene expression by L1000 assay

Increased expression (249):
ISG15, IFI6, IFI44L, XIC, IFIT1, CCP110, IFI44, MX1, STK10, HERC5, SMC1A, BLTP2, MAGEA3, MT1M, CCL8, GSTM3, LGALS1, OAS3, XAF1, BST2, MX2, ARHGAP29, PROM1, IFI27, GATA2,
RSAD2, NBPF10, CADM1, CXCL10, MAGEA12, CHRDL1, TIMP3, FERMT2, MT1E, ANGPTL2, HERC6, FBN1, IKZF1, ENPP1, RB1, CXCR4, PTCH1, MT1F, ABCA8, QKI, GPM6B, LCP1, CXCL11, CTSK, ZEB1,
CDKN2C, PLS3, CD163, MYBL1, MPDZ, HS2ST1, DDX60, CLU, DHRS2, CSF2RB, PDGFRA, TMT1A, ARHGEF40, VCL, DDX21, IQGAP2, MT2A, SLC26A2, MT1H, BBX, SCUBE2, MFAP5, SLIT2, ACKR3, APOD,
COL15A1, MT1G, CHST2, BRD4, DDX3X, MGP, PAX6, THBS4, NEFH, AHR, AGPAT5, STAG2, SFRP1, RPS6KA5, TGOLN2, IGF2BP3, COL9A3, NFIB, CILP, OAS2, MFAP4, MMP2, KANK2, FABP4, EPB41L4B,
XYLT1, CPE, CAV1, ABCA2, SERPING1, NMNAT2, PDGFC, COL11A1, CCNA2, CRISPLD2, VPS13C, CEP170, DPT, DMD, SAMD4A, ZBTB20, MFAP2, GBP1, PALLD, CXCL9, MT1X, RNF38, ADAR, SPARCL1, F13A1,
ELN, DYNLL1, DUSP6, PLXNC1, CDO1, TSPAN13, ADARB1, LAMB1, PCP4, COL14A1, ZCCHC24, SLC20A1, PDPK1, ROBO1, DNAJA3, F2R, CACNA1A, CCNB1, MMD, ISLR, NAP1L3, CNPY3, JAM2, RNF144A, SLC25A15,
CD320, DPYD, HEPH, ENTPD1, IFIT3, ACOT9, CSRP3, ABHD3, PDE3B, ADIPOQ, ABAT, IFIT5, BEX1, MT1HL1, SIGLEC1, CLEC3B, PDGFRL, DMXL2, LUM, CD302, ADH1B, RTN2, CELF2, ARL6IP1, IL11RA,
NLGN4X, LAMP5, PBK, RIGI, DCN, VPS37B, S100B, SHOX2, HNRNPM, LEPR, ADAMDEC1, PBX3, GNAQ, RBL2, LYZ, DIXDC1, PRKAR1A, MACROH2A1, DEK, REG3A, ADGRG6, WIPF1, SELL, TMED5, GLS,
CCR7, MACF1, ZBTB18, LGALS3BP, IARS2, TICAM1, ASPN, FBLN2, SIDT2, KIF14, CRYBG3, FEZ1, NID1, SLC38A1, CROCCP2, PLA2G2A, PTGER4, ATP2A3, MSX1, FBLN1, SNX7, DNAJC6, SFRP4, CDC20, GNG12,
NAA40, ZZEF1, SMARCA2, DNMT3B, RNF13, TPTE, MYLK, PPP2R5E, COMP, LAMA2, RTN1, ADCY9, TENT5A, SUB1, MVB12B, CLGN, SLCO4A1, HNRNPA3, MAGEA1, GOLGA8H, PENK, ST3GAL6, TWIST1, CCR1

Decreased expression (250):
RPS4Y1, AQP3, EIF1AY, S100A8, PDZK1IP1, TACSTD2, KDM5D, KRT15, BBOX1, LTF, YBX3, NUSAP1, S100A7, DIPK1A, SLPI, KRT6A, S100A9, SPRR3, MEF2C, RGCC, TCL1A, SCNN1A, PI3, KRT17, KRT5,
EMX2, TXNDC9, CA12, TFPI2, S100A2, PCNA, BAMBI, KRT13, CXCL5, ALDH3A1, CSTA, MUC5B, CRYBG1, CCL20, CLDN10, MSMB, TUBB2A, ADM, WFDC2, ABCC4, BIK, FGG, CDH6, SERPINB3, COXFA4L2,
ALOX5AP, LBH, DDX3Y, PAK1, P3H2, KRT6B, CD27, SMAGP, TRIP6, SCEL, SERPINB4, TM4SF1, HLA-DQA1, GYPC, TLCD3A, SERPINB5, CYB5A, FOSL2, DNAJB9, RGS10, HPGD, TRIM29, SCGB2A1, FGB, AKR1B10,
MSMO1, DOK5, ELF3, SLC17A3, CD9, BIN1, S100A10, OXA1L, EGR3, GSTP1, KLK6, SPINK5, CXCL8, USP9Y, FXYD2, GJA1, ZHX2, AK4, FOLR1, RHCG, MALL, CSTB, AK1, HMOX1, RARRES1,
GPRC5A, AUTS2, MYL6B, ZNF277, LY6D, GOLT1B, CDH1, MSLN, SLC47A1, PODXL, ISG20, PHLDA2, IGFBP2, ODC1, LRP2, SERPINB1, CEMIP, FIS1, C3, KLK7, TGM2, RPL14, GPX1, CD52, LSM1,
CST7, ECM1, KLK10, EIF3F, SCGB1D2, CLCA4, GALNT14, EIF4A3, NEU1, BET1, ST14, FXYD3, TPPP3, PDZK1, SLC44A4, BCL11A, CETN2, TSPAN8, COPS7A, KHDRBS3, IKBKE, TMEM45A, SPRR1B, E2F2, ALOX5,
BHLHE41, MB, PTP4A3, TCN1, CYP4B1, QPCT, H2BC5, CD59, SPRR2B, NDUFA3, YPEL5, DTX4, CA2, IGLL1, LGALS3, MAL, CST6, CSNK2A2, CLEC2B, SLCO4C1, TLK2, PPP2R3A, SERPINB2, DNTT, EHF,
FABP3, OVGP1, PPP1R16B, CYCS, EIF3I, SLC2A1, STK24, ALDH1A1, SPRR1A, GRB14, GSTT1, PFDN5, SLC2A3, CTSH, SLC4A4, LY96, KRCC1, PITX3, TSPAN1, CNOT4, DUSP2, ESRP1, SEL1L3, ZNHIT1, BUD31,
FGFR3, KCNJ15, BPHL, LXN, RFC2, DENND2D, UCHL1, RPL36, SCGB1A1, COX5B, REL, CH25H, CEACAM1, MPC2, EEF1D, CHP1, PLEKHA5, TRAF3IP2, CLCA2, GNA13, ABHD17B, THOC7, CELSR1, ALDH3B1, IL20RA,
AKR1C2, AGTR1, PUF60, RIT1, ANXA11, POU2AF1, SORBS2, AMACR, CAPN3, HILPDA, POLR2J, MAP4K4, SMCO4, TMPRSS11D, SRD5A1, UQCRB, LYRM4, QRSL1, CREB3L1, TMPRSS2, FAM149A, RRAD, CTSV, CLDN8, TRAPPC2L
